Organism: Homo sapiens
Source: Enrichr library LINCS L1000 Chem Pert Consensus Sigs
Set type: genes differentially expressed after treatment with a drug or compound
Resource: https://maayanlab.cloud/sigcom-lincs/#/Download

Up-regulated or higher (242):
PTN, OIP5, ESD, NUP85, NUSAP1, CASP4, TTK, SLC4A4, HLA-DPA1, GALNT6, MARCKSL1, RFC2, RHOBTB3, MDFIC, TAGLN2, WIPF1, DKK1, CHST2, RDX, RPRD1A, TIMM22, NMI, FXYD5, VTCN1, IKZF1,
FRZB, CYBRD1, NLGN4X, PRMT1, FOLR1, TSPAN31, CRYAB, CD99, SKP1, CHRNA1, KRT13, ALDH6A1, MT1F, CDC42, LOX, SH3BGR, HMMR, PLAC8, TXNIP, S100A10, HTRA1, TCF21, TTN, EIF2S3, MBOAT7,
PIGP, CASP1, MSH2, OLFML3, SELL, PSMA1, USP7, AP1S2, LDHB, DEPDC1, TFPI, HLA-DQB1, GGH, NIT1, CSGALNACT1, RAC2, GTPBP8, KCNJ16, PPARG, CTSS, AKAP12, AKR1C2, PSCA, PDE4B, WWTR1,
SCGB2A1, NLRP2, PDZK1, CCL2, AKR1C3, DLK1, GYPC, TGIF1, CCNB2, SGCE, BUB1, ARHGEF6, ESRP1, E2F2, IFITM3, FABP7, POLR2D, SPARCL1, ATP5PD, CASP8, TGFB1, SLC15A2, TRIP13, AKR1B1, FOXG1,
APBB2, PKIA, ID4, NUDT9, AP2B1, APOBEC3B, MAD2L1, CD9, CNOT8, HLA-DRB1, TNNT1, PDGFD, HLA-DRA, GANAB, CDCA4, KRT7, PTTG1, DLGAP5, PRDX6, PPP6C, SERHL2, GMPR, PSMD5, PRPF4, TFPI2,
UBA6, POLE3, RPA2, REEP5, TPBG, KRT5, RAB14, PIK3CA, TSPAN6, TFF1, JPT2, NAT1, HOXB2, GSTA1, DHRS2, ADIRF, CD48, GNAI1, PBK, STAP1, NEK2, CD74, LPXN, PDCD4, PTGS1,
CDH1, FABP6, F2RL1, SKAP2, EAPP, FZD6, SLC9D1, PRR15L, PRC1, TMEM255A, TMEM38B, ANXA1, PYCARD, CILP, CCNA2, PEG10, ATAD2, PTPRZ1, DFFB, HDDC2, GDE1, TMPRSS3, NFKB2, FGFR4, GNAS,
CNN2, YES1, ANXA2, LRRC17, GINS2, GCG, RSL1D1, PON3, KRT19, LXN, TMT1A, LTF, MOK, BIRC5, COTL1, CASP10, EIF5A, CREB1, ADD3, NDC1, MT1E, GATM, RPA3, SORD, THBS4,
ARHGAP15, MAL, RARA, DAZAP2, CCR7, IL27RA, CCNB1, POLR2I, TMOD3, MECOM, IFITM2, TCEAL2, LMNB1, TNNC1, ADGRE1, DIRAS3, HSDL2, PTBP3, CYP4B1, SUV39H1, MYBPC1, SHCBP1, IL10RB, SSBP1, TNFSF10,
UCHL1, YIPF5, HLA-DPB1, PEX11A, CRABP1, PLS3, KLK5, GSTP1, FGFR3, KIF14, APH1A, FCGBP, NFATC4, LRRN3, LGALS1, RGS10, ITGA6

Down-regulated or lower (243):
SSBP2, IL1RN, TRPM4, DST, ABCA5, GOLGA8A, RSRP1, CLGN, CD163, DACH1, ABCG1, BMP4, DAAM2, CPT1A, COL7A1, ACADVL, POU2AF1, PI3, SYT1, MCOLN1, LMO3, HAL, GABBR1, SLA, EPHA2,
ADM, FN1, SCD5, MMP9, NPIPA1, ZNF532, JMJD6, C9, PLXNC1, NVL, PSMD2, CRP, SRSF11, PLXND1, NMNAT2, MTCL1, CHFR, MMP12, PMP22, HS3ST2, ARAP2, PLK2, SIK1, AOPEP, MYO7A,
MKKS, APOC1, SNAP25, PHLDA1, IGHMBP2, KCNK3, ZC3H11A, CEACAM5, SLC75A1, TXLNA, GGCT, HP, ALDH2, ADGRG6, PCNA, GAS1, GABRE, MGP, RPS4Y1, FBP1, PPFIA1, APOE, CXCL8, LGALS4, ITGAV,
TNFSF13, CCL20, PLXNA1, IFI27, CTPS1, CAMK2N1, TCIM, NELL2, ALDH7A1, TLR4, NFIB, PTHLH, CAPRIN2, PILRB, MICAL1, ZCCHC2, CSAD, MAF, CYB5R2, DRAM1, JAG1, NEFM, FGL1, QPCT, CFB,
LAMC2, FLRT3, SCML1, ABCB1, GALNT14, NINL, ULK1, SLC24A3, DPH2, ATXN1, DNAJC12, ZSWIM8, CCL18, CXCL13, SMYD3, CST3, PNISR, CTSH, CXCL3, ENPP4, TPM2, TRIM27, AGTPBP1, TKT, ARGLU1,
PLTP, TBX3, PNN, CDC25B, SPON2, KDM5D, IFI6, SULT1C2, ANO1, HAO2, VNN1, DPYSL2, EFHD1, FBLN2, F5, DMXL2, ADAMTS1, MTUS1, PTPN13, ENO2, PTCH1, PKD1, P2RX5, PMEPA1, ETNPPL,
AIM2, S100A8, GHR, SH3TC1, CXCL1, ZC3H12A, PDZK1IP1, TRAF5, MYCN, PHLDA2, CXCL5, NISCH, CARMIL1, CTSA, RPL10, NSG2, ADRB2, FZD10, PTGDS, PLEKHA5, AMIGO2, TMEM63A, BCL2A1, PKD2, KLF11,
KIAA0930, MYO6, RNH1, COL4A5, SHB, BCAR3, FAM50A, S100A9, PRKCQ, LTBP3, NAV2, RHOB, IGFBP1, GOLGB1, CEACAM6, DEGS1, PDZRN3, GZMB, CCNL2, CD40, VSNL1, TFRC, ECM1, DUSP2, GABRB3,
CTSW, GPNMB, MUC5B, CPB1, GOLGA8H, CYP3A5, PYGB, MAP7, CCNL1, MLEC, CST7, FRMD4B, MAP7D1, HMGCS1, HIP1R, RIN2, PLCB4, MAFB, ESF1, BRD2, EIF1AY, MYH10, DCLK1, CRISP3, PTBP2,
CYP1B1, STAG3, OPHN1, INA, TOX3, DNAJC6, PUM3, PRKCH, GRIA2, EEF1A2, NFASC, TESC, CHGB, LUM, ITGAE, SERPINA1, CXCL2, SPP1

Gene set: Sulmazole
